AF-81-IV73_0.1uM
Homo sapiens, Harmonizome dataset NIBR DRUG-seq U2OS MoA Box Gene Expression Profiles

Dose=0.1uM, Acetazolamide, Carbonic Anhydrase Type XIII Inhibitors;Carbonic Anhydrase Type II Inhibitors;Carbonic Anhydrase Type VI Inhibitors;Carbonic Anhydrase Type XV Inhibitors;Carbonic Anhydrase Type XIV Inhibitors targeting AQP4, CA1, CA2, CA3, CA4, CA5A, CA6, CA8, CA11, CA12, CA5B, CA14, CA10, CA13 (Novartis, 1986)

Link: https://pubchem.ncbi.nlm.nih.gov/compound/1986
Set type: drug perturbation
Association: gene-drug perturbation associations by differential expression of gene following drug perturbation
Measurement: gene expression by RNA-seq

Increased expression (6):
- MYL6 (myosin light chain 6)
- TIMM8B (translocase of inner mitochondrial membrane 8 homolog B)
- GNG5 (G protein subunit gamma 5)
- RDH8 (retinol dehydrogenase 8)
- RPL28 (ribosomal protein L28)
- TNNT1 (troponin T1, slow skeletal type)

Decreased expression (2):
- RPL32 (ribosomal protein L32)
- ADCK2 (aarF domain containing kinase 2)
